Organism: Homo sapiens
Source: Harmonizome dataset Carcinogenome Chemical Perturbation Carcinogenicity Signatures
Set type: small molecule perturbation
Association: gene-small molecule perturbation associations by differential expression of gene following small molecule perturbation
Measurement: gene expression by L1000 assay

Increased expression (303):
MAP7, PRR15L, HOXA10, CXCL2, GARRE1, GATA3, GSTZ1, MAMLD1, BIRC2, CBR3, E2F2, MCOLN1, KIT, TREM1, MYLK, VPS28, EGF, TAC4, TATDN2, HLA-DMA, UBQLN2, HERC6, SYNE2, PLS1, BACE2,
HOXA10-HOXA9, MOK, INPP4B, PLP2, ST3GAL5, SNAP25, ECH1, STK10, TIAM1, IKZF1, ADRB2, CSN1S1, EPHB2, LILRA5, ACACB, ABHD6, ADGRE5, RELB, HOXB9, DDX42, CHN1, ALDOC, PPARG, L1TD1, MAGIX,
PIH1D1, NR3C1, CEP57, ASL, P4HTM, CIAO3, BTN1A1, CD40, LRRC31, HEBP1, RAC2, ASCL2, SLCO1B3, FAM13A, RAB21, SPTLC2, CRIPTO3, NR1I2, SLC27A3, CD1D, UGT2B17, TRAM2, TRMT9B, SLC18A1, CLCA1,
GNAT3, CYP2R1, ROS1, ABCD2, ZNF273, UTS2, OLFM4, LOC100996750, RNFT1, APOF, ICAM2, NOX1, ACE2, COQ8B, SLC25A31, ACOXL, LDAF1, ZNF780B, SNRPN, CFAP68, CFTR, MMAB, EXOC6B, DYRK3, TSPYL4,
ADGRE1, MBTD1, MROH9, ZNF675, ZNF80, ZNF440, CCDC82, RPL8, SMG1, SNW1, KRT35, PON3, OR2B2, DSG1, DIPK1A, IFNA8, NR3C2, ZNF157, USH2A, PPP1R3A, BUD23, HS3ST3B1, MCF2L2, PRDM13, PNLIPRP2,
POF1B, SYCP1, NDNF, ADPRH, LILRA1, QDPR, FGF16, SPATA6L, TRPC5, SIM1, HAVCR1, OR1A1, MTRF1L, GCNT1, LPAR2, ZNF234, GFM1, ADH1C, FOXE3, KRTAP9-9, EAPP, XDH, OR7A10, PAQR5, USP53,
ZNF674, EDDM3A, GYS2, OR2W1, SPO11, MLLT11, PIK3CG, CPLX2, PDE6C, DMTF1, KIF24, CDX2, CASP5, EDDM3B, FAM13C, ZNF471, PTK6, ZNF254, LRAT, ANKRD7, GABRA6, GLP2R, ZNF780A, MAGEB3, KRTAP1-3,
NSF, PCDHB8, RAD21L1, CCDC88C, CEACAM6, GLRA3, PTPN20, CD36, NOX3, NPHP1, ZNF682, ITK, TAS2R9, TADA2A, ZNF660-ZNF197, NFKB1, FAM135A, MAGEA11, CABP5, ADGRE3, MTERF3, SRC, TLL1, PPP4R4, ZBTB33,
SLC22A3, THAP9, CCDC144A, SCRN3, POU1F1, HSD17B8, IRF5, TCEANC2, EPHA3, EHF, CMKLR2, ZNF749, CNTN6, DEFA5, NLRP1, CASS4, GP6, SLC22A1, RAVER2, SHOX, CCR7, RFPL1, GTPBP10, ZNF407, SH2B2,
VN1R1, PAPPA, CXCL11, IFNA2, FEV, ZNF391, HRH4, QPCT, SULT1B1, GNAI1, MAGEC3, RXYLT1, PIGR, GABRR1, DEFB126, PPEF2, ADAM7, SLC28A2, ARSL, IFNA5, SLC25A30, FPGS, RFX4, KLF8, TEX12,
IL12B, ZNF442, ATOH1, FCN2, TLR6, TH, SLC35A3, DGKE, KRTAP1-1, CHRNB1, ZNF81, KERA, TUBAL3, SPINK4, VHL, STMN2, KCNJ13, GSC2, JCHAIN, MLNR, PRSS58, HOXA7, IMPG1, CNOT4, MTMR7,
HCRTR1, SCN11A, ZIC3, GCM2, FABP1, ZNF302, GNG13, MARF1, SEMG2, MSH4, NDUFB1, FCN1, MTNR1A, CSK, ANP32D, CCL27, SLC2A11, KIAA0408, METTL16, LATS1, CMA1, MYLK3, CRYBA2, TRIM58, OR2F2,
ACHE, PADI4, FFAR2

Decreased expression (86):
FBXL12 TARBP1 TIMM9 ARID5B ANKRD10 SLC35F2 FAIM CCDC86 COG4 HACD3 FOS MRPS16 TNFRSF21 TM9SF3 NCK1 CCNB1 HERPUD1 IARS2 VDAC1 FASTKD5 CUTC MOSPD1 RPS6KA1 TOR1A GTPBP8
CWF19L1 NUP85 TSEN2 NCK2 GTF2E2 ABCF3 ZMIZ1 STAMBP ANO10 CUEDC2 ETV5 PRKCQ SUPV3L1 CCDC92 HIF1AN NISCH CTNND1 CDK2AP2 TOE1 UCK2 MTFR1 SPDEF PSMB10 PAK1IP1 STIMATE
FARS2 PRCC SLC35A1 USP13 MFF TRIM8 FZD1 ETS1 APPL1 LMO4 RAI14 PARG MSRA SLC1A3 ZDHHC6 POLR2H MRPL58 MRPS18A TBPL1 ASCC2 STAP2 GATB GABPB1 POMGNT1 PYDC1
TMEM94 TWNK DPH2 TIMM10 MEA1 TOMM34 MMS19 SNCA CYB561D2 NR1H2 STAU2

Gene set: CRCGN014_HEPG2_24H:G02
pirinixic-acid 40.0 um perturbation at 24 h in HEPG2 (Carcinogenome)
